Tet2 Represssion B-Cells Lymphoma GSE132596 1
Mus musculus, Enrichr library RNAseq Automatic GEO Signatures Mouse

Study: GSE132596
Set type: genes differentially expressed between conditions of a GEO RNA-seq study

Up-regulated or higher (248):
Prdx2, Ryk, Eif3k, Depp1, Zcchc18, Cep85, Rpl7a, Jaml, Igkv3-10, Gabre, Rnf17, Nucleolin, Nod2, Pltp, Hars1, Smoc1, Fbl, Eif5a, Ighg3, Oas3, Prkcsh, P4hb, Kars1, Tmem254, Igkv3-12,
Rps27a-ps3, Rplp0, Gm4366, Tspan31, Rpl4, Isg15, Trappc12, Havcr1, Gm15267, Gm13237, Ifi44l, Gm5537, Sdc3, Rpl8, Gm12663, Ccni, Glipr2, Eef1a1, Gm7589, Anxa6, Rps8-ps1, Psmb9, Mreg, Rpl3, Rps15a-ps6,
Rpl14-ps1, Mrpl16, Zbp1, Eif3h, Selenow, Ddx3y, Pabpc1, Ighg2b, Pkp3, Gapdh, Blvrb, Spmap2, Uty, Kxd1, Hycc1, Rpl3-ps2, Gm9843, Ms4a4c, Kcnn4, Rps11, Actg1, Rpl36a-ps2, Ephx1, Grn, Igkv1-88,
Gm35106, Ppl, Cfl1, Ptpn22, Oas1a, Ifi47, Dhdds, H2-DMa, Gm15793, Copz1, Rplp2, Ifit1bl1, Rtcb, Saraf, Eef1b2, Rtn3, Irgm1, Igtp, Psme1, Serpina3g, Tkt, Anp32b, Ifit3, Cox4i1, Rsad2,
Rtp4, Cyp4v3, Stat1, Plod2, Tgtp2, Psme2, Slc25a39, Gm10273, Myo1f, Rpl23a-ps3, Csprs, Eif2s3y, Rpl30-ps10, Gm8756, Irgm2, Vcl, Icam1, Gm10705, Rps9, Gm2635, Gm9625, Bak1, Tmem256, Eef1d, Gm9755,
Me3, Lgals3bp, Rps2-ps10, Gm12918, Phf11b, Eif5b, Sh3bgrl3, Ube2v1, Mif, Rhog, Kdm5d, Plscr1, Eef1g, Naip2, Ifit1, Cdh17, Klhl6, Gvin-ps4, Plxna1, Rap1gap2, Slc25a4, Nop53, Apoe, Igkv5-39, Gm6863,
Ddt, Acp1, Ide, Igkv3-4, Prdx6, Vwa5a, Phgdh, 1600014C10Rik, Rpl28, Wfdc17, Ube2r2, Pold4, Rbbp7, Aldoa, Apex1, Bcap29, Eif3f, Gm4294, Tpi1, Gbp3, Igkv3-3, Vcp, Ak7, Gvin2, Ybx1,
Igkv3-7, GM11518, Zfp991, Gbp2b, Gm10359, Gm12671, Cd86, Eef2, RP24-323I19.1, Rps15a-ps5, Gbp2, Cfp, Ly6i, Naip5, Grm6, Gm6170, Pdlim1, Itm2c, Mcm6, Miga1, Gsn, Cecr2, Idi1-ps1, Tubb5, Mpeg1,
Ly6a, Gm8618, Tor3a, Psmb8, Rpl10a-ps1, Igkv1-110, Gpi1, Wdr83os, Chic1, Fbxw13, Rpl10a-ps2, Etfb, Ccnd2, Alpl, Anxa1, Pa2g4, Ighv1-62-2, Impdh2, Gstp1, Gm8826, Igkv2-109, RP23-457I3.2, Rpl19-ps4, Csf2rb, Zfp992,
Ppm1g, Plaat3, Banf1, Commd10, Ifi44, Casp4, Cdk2ap1, Rps12, Sva, Gpr55, Cks1b, Smpdl3a, Rpl36a-ps3, Chd9, Gm6136, Prps2, Ttll12, Dynlt3, Ifit2, Gm5786, Rpl28-ps1, Rps7, Gbp6

Down-regulated or lower (249):
1110059E24Rik, 5330438D12Rik, Abcb9, Abcc4, Adam19, Adrb2, Afap1, Afp, AI854703, Akap5, Aldh3b1, Aldh7a1, Amn, Ankrd23, Ankrd26, Anks3, Ano8, Ap1m2, Apbb1, Arrdc3, Asb7, Asph, Ass1, Atp13a2, Atp1b1,
Atp8b4, Atrnl1, B930094E09Rik, Bcl2l12, Best1, Birc6, Bnip5, Btbd8, Cables2, Cacna1e, Cacna1i, Cacna1s, Cacnb1, Cbl, Ccdc142, Ccdc186, Cd101, Cd244a, Cdkl4, Cdon, Cemip2, Cenatac, Cep43, Cep89, Chst11,
Cldn10, Cldn12, Clk3, Cmtm8, Cmya5, Cpeb2, Crebzf, Crtc3, Crybg3, Cyp27a1, D930048N14Rik, Dnmbp, Dop1a, Dop1b, Dvl1, E030037K01Rik, E130308A19Rik, E4f1, Ehd2, Ehd3, Emid1, Entrep3, Epm2aip1, Erdr1x, Eya1,
Fbl-ps2, Fcsk, Fgd6, Fmo1, Galc, Galnt11, Galnt13, Galnt6, Gcnt1, Gfod1, Gm14686, Gm15765, Gm17324, Gm26558, Gm26596, Gm26992, Gm37988, GM42688, Gm7887, Gm7889, Gm8116, Gm9522, GM9864, Gm9887, Gpnmb,
H2ac13, Hdac10, Hdhd5, Hepacam2, Herc1, Hmcn2, Hps3, Hpse, Hrc, Hspa2, Il6st, Ing4, Inpp4b, Ints6l, Itga6, Kcnh6, Kctd3, Kdm6a, Klf2, Klf7, Klhl11, Krabd3, Lcor, Litaf, Lsmem1,
Lurap1, Lyz2, Man1c1, Map10, Map1s, Map3k20, Mapk11, Mcoln2, Mcoln3, Mcu, Med13l, Metap1d, Mfhas1, Mical3, Mid1, Mob3b, Morn1, Mtss1, N4bp3, Nacc2, Nmrk1, Noct, Nrip1, Obscn, Optn,
Osbpl10, Osbpl8, Otulinl, Pakap, Pdzd2, Per2, Phf1, Phldb3, Pigr, Pik3c2b, Pira1, Pisd-ps1, Plekhm2, Plekhm3, Plxnb2, Plxnd1, Pmf1, Polg, Pomgnt1, Ppfia4, Ppm1l, Ppp2r3d, Prkab2, Prune2, Pstk,
Ptpn14, Pttg1, Qrfp, Rab30, Rab3gap1, Rasd1, Rasgrf2, Rasgrp4, Rbpj-ps3, Rbpjl, Rev1, Rmnd5b, RP24-560O24.2, Rtn1, Rxfp1, Selenon, Selenoo, Setbp1, Sez6l2, Sft2d3, Sgip1, Sgk1, Sh3bp5, Sipa1l2, Slamf6,
Slc15a2, Slc20a2, Slc25a37, Slc2a3, Slc38a6, Slc7a1, Slc9a5, Smtn, Snhg16, Snx11, St6galnac3, Stab1, Stk25, Tafa1, Tedc2, Tenm4, Thap6, Tk1, Tmem181b-ps, Tmem267, Tnfsf15, Tnrc18, Traip, Trio, Trp53i13,
Tssk6, Ttc14, Ttc28, Ttyh2, Tubgcp4, Txndc5, Unc5cl, Vmn2r96, Vmn2r97, Vps13b, Vps13d, Wdr31, Whrn, Xlr4c, Zap70, Zbtb38, Zcchc24, Zdhhc23, Zfp335, Zfp382, Zfp511, Zfp619, Zfp703, Zfp950
